CPC006 NCIH596 6H-manumycin a-9.08
Homo sapiens, Enrichr library LINCS L1000 Chem Pert

Set type: genes differentially expressed after treatment with a drug or compound
Resource: https://clue.io/

Up-regulated or higher (92):
- ABCA5 (ATP binding cassette subfamily A member 5)
- ADCYAP1 (adenylate cyclase activating polypeptide 1)
- AGPAT1 (1-acylglycerol-3-phosphate O-acyltransferase 1)
- ANKRA2 (ankyrin repeat family A member 2)
- AP2S1 (adaptor related protein complex 2 subunit sigma 1)
- APOC1 (apolipoprotein C1)
- ARHGAP28 (Rho GTPase activating protein 28)
- ASRGL1 (asparaginase and isoaspartyl peptidase 1)
- BAP1 (BRCA1 associated deubiquitinase 1)
- BATF (basic leucine zipper ATF-like transcription factor)
- BEX4 (brain expressed X-linked 4)
- BSPRY (B-box and SPRY domain containing)
- C5 (complement C5)
- C6orf62 (chromosome 6 open reading frame 62)
- CAT (catalase)
- CCL25 (C-C motif chemokine ligand 25)
- CFH (complement factor H)
- CIAO3 (cytosolic iron-sulfur assembly component 3)
- CLCNKB (chloride voltage-gated channel Kb)
- CMAS (cytidine monophosphate N-acetylneuraminic acid synthetase)
- CNTN1 (contactin 1)
- CORO1A (coronin 1A)
- CTRB2 (chymotrypsinogen B2)
- DDX28 (DEAD-box helicase 28)
- DICER1 (dicer 1, ribonuclease III)
- DNAI2 (dynein axonemal intermediate chain 2)
- DOCK9 (dedicator of cytokinesis 9)
- DSG2 (desmoglein 2)
- EDA (ectodysplasin A)
- ELAC2 (elaC ribonuclease Z 2)
- EMC7 (ER membrane protein complex subunit 7)
- EPB41L1 (erythrocyte membrane protein band 4.1 like 1)
- ERBB3 (erb-b2 receptor tyrosine kinase 3)
- FBXL12 (F-box and leucine rich repeat protein 12)
- FGF5 (fibroblast growth factor 5)
- FN1 (fibronectin 1)
- FSCN1 (fascin actin-bundling protein 1)
- GADD45A (growth arrest and DNA damage inducible alpha)
- GAPDH (glyceraldehyde-3-phosphate dehydrogenase)
- GINS3 (GINS complex subunit 3)
- GLO1 (glyoxalase I)
- GTPBP1 (GTP binding protein 1)
- GYG2 (glycogenin 2)
- H3C11 (H3 clustered histone 11)
- HNF4G (hepatocyte nuclear factor 4 gamma)
- HOMER2 (homer scaffold protein 2)
- HSP90B1 (heat shock protein 90 beta family member 1)
- IDUA (alpha-L-iduronidase)
- IFNA2 (interferon alpha 2)
- IL17RC (interleukin 17 receptor C)
- IPPK (inositol-pentakisphosphate 2-kinase)
- KIF5C (kinesin family member 5C)
- KLHL27 (kelch like family member 27)
- MAIP1 (matrix AAA peptidase interacting protein 1)
- MAP2K2 (mitogen-activated protein kinase kinase 2)
- MEIS3P1 (Meis homeobox 3 pseudogene 1)
- MELK (maternal embryonic leucine zipper kinase)
- MNAT1 (MNAT1 component of CDK activating kinase)
- MT1G (metallothionein 1G)
- MTMR7 (myotubularin related protein 7)
- NBR1 (NBR1 autophagy cargo receptor)
- NCR3 (natural cytotoxicity triggering receptor 3)
- NPBWR2 (neuropeptides B and W receptor 2)
- NR3C1 (nuclear receptor subfamily 3 group C member 1)
- NREP (neuronal regeneration related protein)
- NUSAP1 (nucleolar and spindle associated protein 1)
- PHGDH (phosphoglycerate dehydrogenase)
- PHKB (phosphorylase kinase regulatory subunit beta)
- PLA2G2E (phospholipase A2 group IIE)
- PLP1 (proteolipid protein 1)
- PMS2P5 (PMS1 homolog 2, mismatch repair system component pseudogene 5)
- POU5F1P4 (POU class 5 homeobox 1 pseudogene 4)
- PTK2B (protein tyrosine kinase 2 beta)
- PTMA (prothymosin alpha)
- RASGRP2 (RAS guanyl releasing protein 2)
- RFX1 (regulatory factor X1)
- RHOV (ras homolog family member V)
- RIMS2 (regulating synaptic membrane exocytosis 2)
- SLC30A10 (solute carrier family 30 member 10)
- SYK (spleen associated tyrosine kinase)
- TCERG1 (transcription elongation regulator 1)
- TRPM3 (transient receptor potential cation channel subfamily M member 3)
- UBE2C (ubiquitin conjugating enzyme E2 C)
- UBQLN2 (ubiquilin 2)
- VWA7 (von Willebrand factor A domain containing 7)
- ZNF586 (zinc finger protein 586)
- ZNF821 (zinc finger protein 821)
- ZNF83 (zinc finger protein 83)
- ZWILCH (zwilch kinetochore protein)
- ZWINT (ZW10 interacting kinetochore protein)
- ZXDB (zinc finger X-linked duplicated B)
- ZXDC (ZXD family zinc finger C)

Down-regulated or lower (87):
IPO9, CD68, POP4, HLA-DRA, ANGEL2, COPZ1, CRYGA, CTNNA1, ELK4, CLN3, RPAP1, ZYX, ZNHIT6, ITCH, CASP6, BHLHE40, TSR3, EPOR, AKR7A3, AURKA, KLHL20, MAPKBP1, RAB27A, ACAA2, CRYGB,
ID4, CRYGC, COPB2, PIK3R4, EYA2, LAMP1, DSP, LINC01565, COMT, ARAP2, PFKL, IDH2, DDX27, ATP6V1G1, ABCC8, AOAH, ARTN, PSMG1, DAXX, AP2S1, ZSCAN12, DLGAP1, FDFT1, MSH6, RAC2,
RNH1, NOP56, LMF2, BCAT1, COX7A2, LOC100170939, CD44, AICDA, ZNF79, FOXD2, ASF1A, ABHD5, CD55, COL4A3, ZNHIT2, ASMT, HBS1L, KCND3, ATXN2, ZNF783, DNAH3, NOC2L, ATP9A, KDSR, CD209,
EFNB3, ARFGEF1, CHD3, DRD1, LYST, BEND5, ARHGEF17, APBB2, SUGCT, METTL4, ERGIC3, AAMDC
